Gene list: CPD001 MCF7 6H-geldanamycin-10.0
Species: Homo sapiens
Database: Enrichr library LINCS L1000 Chem Pert
Set type: genes differentially expressed after treatment with a drug or compound
Resource: https://clue.io/

Up-regulated or higher (23):
- ABHD4 (abhydrolase domain containing 4, N-acyl phospholipase B)
- APEH (acylaminoacyl-peptide hydrolase)
- APOC4 (apolipoprotein C4)
- ASGR2 (asialoglycoprotein receptor 2)
- ATP11B (ATPase phospholipid transporting 11B (putative))
- B9D2 (B9 domain containing 2)
- BUB1 (BUB1 mitotic checkpoint serine/threonine kinase)
- CCDC144A (coiled-coil domain containing 144A)
- CHMP1B (charged multivesicular body protein 1B)
- COPS7A (COP9 signalosome subunit 7A)
- CTDP1 (CTD phosphatase 1)
- CTDSP1 (CTD small phosphatase 1)
- EIF3M (eukaryotic translation initiation factor 3 subunit M)
- EPN2 (epsin 2)
- ERLIN1 (ER lipid raft associated 1)
- FDFT1 (farnesyl-diphosphate farnesyltransferase 1)
- GFAP (glial fibrillary acidic protein)
- IGFBP1 (insulin like growth factor binding protein 1)
- MELK (maternal embryonic leucine zipper kinase)
- PKP3 (plakophilin 3)
- PLS1 (plastin 1)
- PTK2B (protein tyrosine kinase 2 beta)
- ZNF586 (zinc finger protein 586)

Down-regulated or lower (26):
ANAPC5, API5, ATP6V0C, ATP9A, CDC42EP4, COMMD8, DEFB1, HAVCR1, ID4, IDH2, IFT122, INO80B, ITIH4, JADE2, KIAA0509, LOC100499177, MARS1, NHLRC2, NPHS1, NR1H2, OR10J1, OSBPL7, QKI, STK38, TRIB1,
WSB1
